Organism: Homo sapiens
Source: Enrichr library Sciplex Drug Perturbation Signatures 2025
Set type: genes differentially expressed after treatment with a drug or compound
Resource: https://jaspar.elixir.no/

Up-regulated or higher (500):
AKR1C1, HSPG2, AKR1C3, MYO1B, BRWD3, ACYP2, VPS13C, TPD52, BAZ1A, MAML3, SPOP, CORO1B, CDPF1, ITSN2, ARL15, SLC2A6, EPB41L4A, RAP1GAP, RPAP2, WDR89, TFPI, BRD3, CHD6, BLVRB, MVP,
NRG1, MUSK, PTMS, USO1, LGALS3, DENND11, DRAM1, IGSF11, PTP4A2, COMMD1, ABHD18, DENND4A, TRAPPC1, ADCY9, PTK2B, APTX, CALR, CHORDC1, PLEC, CPEB2, KDM4B, CXXC1, ARHGAP18, ZNF207, SIPA1L3,
TRIP10, CAPN7, NIBAN2, PTEN, RAB10, TM4SF1, KHDC1, KIF3C, AFF4, PCDHB16, RHOBTB3, SYT1, RBPMS, NAV3, ESYT2, UTRN, ANXA2, FAM222B, PRG2, ASB7, RPS7, PLS3, XRRA1, VWA8, COX4I1,
AGR2, SMYD3, SF1, NFATC3, CHD3, PDSS2, USP15, SSR1, ECHDC1, JUP, CDS2, CUL5, MANBA, HEATR5A, PERP, ATF6, EIF4G3, GNS, MICU1, KMT2C, ZFHX3, PPM1D, NOVA1, COL4A5, NME7,
OSBPL1A, ARHGAP5, NQO1, TRIML2, GDF15, GALNT1, OSGIN2, HEATR5B, GCNT3, CYFIP2, SP100, GNPTAB, DNMBP, DST, SUSD6, ATRAID, MYL6, MBNL1, IP6K2, ADAM9, ARHGEF9, PARP14, SLC35D2, FER, USP34,
RBM47, SKAP2, RNF13, TM7SF3, TRAM2, HOMER2, SYTL2, MYOF, FHIT, APP, CDC42SE2, CPNE1, PDGFD, BCAS3, ABCC2, ASH1L, DCTN1, PEBP1, NTPCR, JAKMIP3, ALDH1A1, BTBD9, TRAM1, SLC7A11, GOLGB1,
CLU, IGF1R, NR5A2, TAOK3, PKM, RPS9, ANXA1, NDUFAF6, PLCL2, SULF2, TMEM131, NME3, PRXL2A, MAP3K13, GSE1, ERC2, KRT18, PCNX2, SPCS2, ZNF654, SMAD3, DIAPH2, CNNM2, TEAD1, LRP10,
RPRD2, ZNFX1, ASTN2, TIMD4, NPEPPS, GNE, CD81, FYCO1, EPHX1, AUP1, WDFY2, LARGE1, MBD4, RBMS1, TSC2, BAX, NUFIP2, ZDHHC13, ACTN4, FDXR, UGDH, BTRC, HERC4, LMNA, APPBP2,
TSKU, LHPP, PPL, SPG7, MEF2A, TMCC1, BPNT1, CAMKMT, ZNF652, CTSD, PLD3, SRGAP1, SLC25A2, SELENOF, SEL1L, RHBDD2, MGST1, MEGF9, RNF139, AKAP10, CD151, TTC1, SESN1, RASAL2, LYST,
TNFRSF10B, SLC25A12, ATP1B1, LPIN1, PCSK5, RASSF3, KPNA6, GCLM, NDUFS4, DGAT1, FBXL20, ALCAM, CD63, COX6A1, TSC1, UBASH3B, FBXL18, LAPTM4B, MAML2, SLC38A7, SOX9, AKR1A1, DUSP4, PGPEP1, MSI2,
ERGIC3, COL5A2, VPS13D, TNFSF15, GPX2, WDR70, CPEB4, RNF19A, TBC1D5, STAT3, GTF2I, TP53INP1, POLR2L, TLN1, ATOSA, NFAT5, AKR1B10, MAST4, CDC42EP3, UBE2H, AP2M1, EPB41, KTN1, PDE3A, PCYOX1,
WWTR1, CELSR1, YIF1B, SPCS3, SWI5, CSNK1G3, BAZ2B, PTBP3, SMARCA2, MAPK10, FGD4, CYB5B, HNRNPF, CTTNBP2NL, SERTAD2, PKP4, CUEDC1, GPHRA, MDM2, RPS18, ATP6V0D1, DGKG, ATG10, AP4E1, TXN2,
RDH11, SLC35E3, BMP2K, MLLT3, AP3S1, FA2H, MTPN, RIOK3, TRIM33, TAF3, JAZF1, MYO1E, ZYG11B, NBEA, GHDC, NF2, DNASE1L1, MRTFA, SMG1, ABTB3, PARP6, CEP120, SNX27, AKAP13, DCBLD1,
BSG, FAM107B, TNS3, LSM14A, POTEF, BICDL1, FIGN, GLYAT, REPS1, CAPN2, ITPKC, KRT8, GPRC5A, UNC45A, TGFBR2, OSBPL3, ALDH3A1, SLC11A2, CEBPZOS, IQCK, LRBA, TIMP1, KLHL20, ATP6AP1, MAP3K8,
S100A6, PROCR, SLPI, STXBP1, RPRD1A, ARHGAP35, TIGAR, IQGAP1, CNTN1, TUT7, WDFY3, TNFRSF10D, HSD17B12, ZNF236, PHLDA3, NEDD4L, RGS17, PIBF1, ST8SIA4, CHSY1, LPP, ATP8B1, KDELR2, SEC24B, NEK9,
ATP6V0A1, MTHFR, BASP1, TMEM135, CPNE8, EXOC4, S100A10, ATG13, AOPEP, MKLN1, KRCC1, PDXK, NINJ1, ANK3, MRTFB, IL10RB, COX6C, LAMC1, DSG2, TRIM5, ATXN10, ASCC3, NUAK1, DGLUCY, CLIP1,
KYNU, ITGAV, TNFAIP8, NBEAL1, PXMP2, MYO5A, PHKB, RPLP2, DNAAF9, SSBP2, SRPK2, SERPINE1, WDR27, EPB41L1, TOB1, ABCC1, HIF1A, ARMH1, TFDP2, MAP7, STIM1, DSCAM, CLTC, CA12, LRRK2,
ZFC3H1, UBL4A, ADAM10, PCED1B, FLII, ZC3HAV1, IKBIP, PON2, USP9X, RPS19, SMURF1, VAPB, WDR81, ASPH, ZC3H3, ACER2, CDC50A, PPP4R3A, SLC35F6, SETD7, AHNAK2, COL4A6, TXNRD1, EFL1, SEPHS1,
S100A4, TM4SF20, ACACA, CCT2, ZBTB38, TKT, GCNT2, WDR37, COG5, AKR1B1, CEMIP2, TCF12, NR3C1, MOK, KDELR1, ADNP, CTSS, ALPK2, TAPBP, TCHP, VIPAS39, ACAP2, SPINT2, EXOC6B, ZBTB20,
GOLGA1, DHRS3, AGTRAP, CNNM1, MPG, PLPP1, ZMAT3, ELF3, STOM, BCL2L1, GIPC1, HMGCS1, ANO6, EFR3B, INAVA, NRCAM, GATAD2B, NUAK2, B3GALNT2, GALNT15, PSME4, QKI, LGALS3BP, PAPPA, PFN1

Down-regulated or lower (500):
AAK1, ABCC3, ABHD12, ACOT7, ACSL3, ACTG1, ADAM17, ADAMTS10, ADCY8, AGAP1, AHI1, AKAP12, ALDH3A2, ALG8, ANAPC5, ANKIB1, ANKRD52, ANLN, ANXA11, AP2B1, AP3B1, ARHGAP11B, ARHGAP12, ARHGAP21, ARHGAP26,
ARHGDIA, ARHGEF28, ARID1B, ARID4B, ARL4C, ASAP2, ASPM, ASXL1, ATAD2, ATAD5, ATM, ATP1B3, ATRN, ATXN1, BAIAP2L1, BAZ1B, BDP1, BICD1, BICRAL, BIRC6, BLTP3B, BMP6, BRCA1, BRCA2, BRD4,
BRI3BP, BRIP1, BTG1, BUB1, C2CD5, CACNA1D, CACUL1, CAMK2D, CBFB, CCDC138, CCDC57, CCNT1, CCT4, CD46, CD55, CD99L2, CDC27, CDCA2, CDKAL1, CENPE, CENPF, CENPK, CENPO, CENPP, CEP128,
CEP55, CHD1, CHD1L, CHD7, CHGB, CHPT1, CLDN2, CMIP, CMSS1, CNTNAP3B, COA1, COMMD10, COPB1, CPLX2, CPT1A, CREBBP, CRIM1, CRK, CSGALNACT1, CSNK2A2, CSPP1, CSTPP1, CTBP2, CTCF, DBF4B,
DCBLD2, DDAH1, DDHD1, DDX10, DDX46, DDX56, DENND1A, DHDDS, DIAPH3, DIP2C, DIS3L2, DKK1, DNAH14, DNAJC1, DNM2, DOCK4, DPP8, DTL, DTNB, ECT2, EGLN1, EHBP1, EIF2AK1, EIF2AK2, EIF2B3,
EIF2S3, EIF4G1, ELF2, ELL2, ELOF1, EML4, ENOSF1, ERC1, ETF1, EZH2, FADS2, FAF1, FAF2, FAM168A, FANCA, FANCD2, FANCI, FBXW7, FCGBP, FGB, FGFR1, FLNB, FNDC3B, FOSL1, FOXK1,
FOXO3, FOXP1, FTH1, FTL, FUS, G3BP1, GALNT10, GAPDH, GCLC, GGNBP2, GIGYF2, GLYR1, GMPS, GNPDA1, GOLGA4, GPATCH8, GPC6, GPCPD1, GPHN, GPRIN3, GRAMD1A, GRAMD1B, GSPT1, GSR, HACD1,
HACD2, HDAC8, HECTD1, HECW1, HELLS, HJURP, HMMR, HNRNPA2B1, HNRNPC, HNRNPL, HNRNPUL1, HSP90AA1, HSP90AB1, HSP90B1, HSPA5, HSPA9, HSPD1, IARS1, ID1, IGF2BP3, IL13RA1, IL6ST, IMMT, INO80, IPO7,
IPO9, IREB2, ITCH, ITGB1, JMJD1C, JPT1, KANSL1, KCMF1, KDM3B, KHDC4, KIAA1549, KIF11, KIF13A, KIF14, KIF1B, KIF20B, KIF21A, KIF4A, KMT2A, KMT5B, KNTC1, KPNA2, KPNA3, KPNB1, KRT7,
KRT81, LAMB1, LARP4, LARP4B, LASP1, LDLR, LGALS12, LHFPL2, LIMCH1, LIN52, LMBR1, LPGAT1, LRIF1, LUC7L, MACROH2A1, MAP1B, MAP3K20, MAP4K3, MASTL, MBTD1, MCM10, MCM4, MCM8, MCU, MED13L,
MELK, METTL16, MGLL, MIS18BP1, MKI67, MORF4L1, MPHOSPH9, MPP3, MSH2, MSH3, MTCL1, MTUS1, MUC5AC, MUC5B, MYCBP2, MYO10, MYO19, NAP1L1, NAP1L4, NCOA2, NCOA3, NCOA6, NCOR2, NETO2, NF1,
NFIA, NHSL1, NINL, NIPBL, NKTR, NLN, NMT1, NOP58, NOSTRIN, NPAS2, NPM1, NR6A1, NRF1, NSD2, NSMCE2, NTRK3, NUCKS1, NUDCD3, NUP107, NUP153, NUP160, NUP98, OGA, ORC3, OXSR1,
PA2G4, PAAF1, PABPC1, PAFAH1B1, PANK2, PARD3, PARD3B, PAWR, PBX3, PDE10A, PDE4B, PDE4D, PDE8A, PDIA3, PDXDC1, PHACTR2, PHGDH, PIP5K1A, PLAUR, PLD5, PLEKHH2, PMEPA1, POLA1, POLE, POLK,
PPM1G, PPP6R3, PRC1, PRELID2, PRKDC, PRR11, PRRC2C, PSD3, PTK2, PTPN12, PTPRG, PUM2, PUM3, R3HDM2, RAB35, RABEPK, RABGAP1L, RAD21, RAD51B, RALGAPA1, RALY, RAP1B, RAP1GAP2, RBBP8, RBFOX2,
RBL1, RBM23, RBM39, RBM6, RDX, RHOBTB1, RHPN2, RNF213, RNF216, ROBO1, ROCK1, RPL23A, RPL4, RPL6, RPLP0, RPN2, RPS11, RPS3, RPS5, RPS8, RPTOR, RRM1, RSBN1L, RUFY1, SBF2,
SCFD1, SCMH1, SEC11A, SEC31A, SEMA3C, SENP6, SERPINA2, SETD5, SGO2, SGPP1, SH3BP4, SH3D19, SH3KBP1, SHANK2, SHLD1, SIPA1L1, SKIL, SLC12A2, SLC22A3, SLC30A5, SLC39A14, SLC3A2, SLC7A1, SLMAP, SMAD2,
SMC4, SMCHD1, SMIM44, SNAP25, SND1, SNRPB, SP3, SPATS2, SRBD1, SRRM2, SRSF10, SSH2, ST3GAL3, STAG2, STARD7, STAU1, STAU2, STIP1, STK24, STOX2, SUMF2, SYAP1, TAF15, TBC1D8, TBCA,
TBCD, TBCK, TBL1X, TBX18, TCEA1, TCERG1, TGFBI, TGOLN2, THRAP3, THRB, THSD7A, TIMELESS, TMEM164, TMPO, TMTC2, TNRC18, TNRC6A, TOMM40, TOP2A, TOP3A, TP53, TPM3, TPM4, TPR, TPX2,
TRAF3, TRAP1, TTC28, TTL, TUBB, UACA, UBA2, UBA6, UBE2E2, UBE2I, UBE2K, UBE2R2, UBE4B, UBTF, UCK2, UHRF2, UNC13A, USP53, VCAN, VCP, VDAC2, VIM, VKORC1L1, VOPP1, VPS54,
VRK2, WDHD1, WDPCP, WDR20, WDR35, WDR62, WIPF1, WWC1, WWOX, XPO1, XRCC2, XRCC5, YWHAE, YWHAZ, ZC3H13, ZDHHC14, ZFAND3, ZFR, ZNF146, ZNF367, ZNF638, ZNF704, ZNRF3, ZRANB3, ZSWIM6

Gene set: A549 TAK-901 100NM 24H
